# latamoxef

Organism: Homo sapiens
Source: DSigDB
Evidence: expression signature from Connectivity Map microarrays

Down in HL60 cells (1577):
RBM38 CIAPIN1 KDELR2 BRAP MED13L TMX4 ZNF200 COA3 ANGEL2 UBE2N ACY1 PTBP3 CBS LYST RNF14 ZNF593 SLC35D1 MIR1178 CDT1 CPSF4 PSMB9 BLVRA AP2A2 PAK4 TAP2
CNNM3 SOBP PHACTR2 CARS2 TSN PCOLCE2 FDX1 MS4A6A SPG7 PARN TMEM35B TRMT13 DDX10 GLOD4 EDEM3 SHQ1 YES1 NME3 NSMF RPL17-C18orf32 AFG3L2 PSMD13 RPL10 OAZ2 SEPTIN11
RRP7BP TULP4 SLC25A40 PPP3CB PRKD2 MKKS HSPA13 MRPS12 HSPA4L TRAV20 LOC642846 CCNG2 KDM6B KLF4 MACROH2A1 SMARCD2 MKRN1 DET1 PRMT3 POLE SLC25A32 RAB3GAP2 SLC25A11 UBP1 URGCP
SLC35B1 CSTF2T DDX12P CDC5L SPOUT1 DCTN5 WDR74 DNAJC10 CYLD UPF3A TMPO SS18 TM9SF1 SCAP SNF8 HAGH SLC7A6 MRPS30 TMEM186 PPIL2 COQ7 MGAT1 GPD1L TBC1D2B GORASP1
SLC26A2 USP46 SCRIB MECR SNORD58C HEMK2 EXOSC7 MRPS18A VAV3 PLA2G4B AGL UBXN7 E2F6 IPO9 NR1D2 AMZ2 KIAA0485 TRIAP1 INPP4A REX1BD TMEM164 RABGAP1 ETF1 CYB5B DCAF15
TEFM SSX2IP SF1 YY1 CLTB NUFIP1 OGDH CEP76 TMEM208 GALC RPRD1A CTDP1 PDXK SRSF11 ADH5 GTF2E1 MFN1 PRKACB VDAC3 NAXD SMU1 ZNF586 ARAF SLC25A12 ORC2
AAGAB KLHL18 SMARCC1 NOP16 COX5B PSMB5 FEM1B WT1-AS CD84 UCKL1 NEK2 FZD5 DIXDC1 RIOK2 NQO2 TIMM23B ELAVL1 FASTKD2 TRAM2 IGF1R LSM5 ERCC3 DCXR YTHDF1 DPY19L4
JAG1 MAP7D1 HSPA1B UBE2B SFMBT1 NXT1 GCAT NLE1 POLR1HASP POLR1G NADK POLR2C PEF1 MRTO4 MSRA POT1 ZMYM4 XPO6 GTF3C3 B4GALT1 RNF10 TFEC SRSF6 PDGFC MCOLN1
TMEM183A ELOA DLGAP4 METTL4 NELFB ALG13 BICD2 MAP4K4 SOX4 ZBTB18 GOLGA4 TJP2 GMCL1 MYBBP1A TBL1X TRAFD1 SPATS2L RANGRF MTAP MBD1 TBL1XR1 PTGES3L TBCCD1 MAEA NAT10
SPECC1L RNASEH1 KIAA0930 SNORA21 MED21 PCDHGA9 ASXL2 ATG5 KLF11 PIGK TMOD1 DMAC2L ANXA7 CD2BP2 TOB2 KIF2A H3-3A GEMIN2 PPAN CDC40 XPO7 QTGAL PER2 ADSS2 CAMKK2
TSR3 PAIP1 FBXO41 SNX11 ZEB1 CCNE2 NUP93 KLHDC3 SOCS5 ATF7IP RRP9 PCDHGA4 ELK4 CALR APMAP HMGB3 MKI67 OCEL1 RCBTB1 ACACA EIF5B PGAP2 CENPE CD81 SLC16A3
HPS5 ABCC1 RALGAPA1 RPS6KA2 TUT4 KDM7A DNPEP HBS1L CUL3 HMCES C8orf33 CAND1 BRD9 ADPRM RER1 CREB1 XPNPEP1 GGT2P WDR48 MLXIP LIMK2 SLC7A11 CSTF3 AMD1 VRK3
APPBP2 RAB2A CHFR TUSC2 GPS1 IFT52 LOC100506076 SP110 FARS2 MPV17 SEPHS1 JRK RPL23 BCAT1 PHTF1 PCDHGB6 ASB1 PRKAR2B POLR3D LAGE3 CRK NDUFAF1 SNHG17 TSEN2 UTP14C
ASB6 FOXM1 TSTD2 DCPS SNORA70 AVL9 KLC1 PCDHGA3 TGFBRAP1 NECAP2 SNORD58B SDHAF1 PRKX CAMK2G NSUN3 KIF5B C12orf43 SMG7 RPS6KB2 WRAP53 ALMS1 CXXC1 SEC24A GABPB1-IT1 MORC2
RETREG3 NPIPB3 TRAPPC10 PKP4 PCDHGB5 SCAMP1 KLHDC4 MIEF1 UGGT1 SAP18 DHX9 BTBD3 NIPA2 HDAC4 NARS2 NFATC3 TMEM135 APOOL FPGS NOLC1 ICMT SATB2 MCCC2 ATP6V0A2 BABAM1
SORD CALM2 AHI1 BECN1 HIBCH RXRB TAFAZZIN ATP6V0A1 AGO1 TRMT2B DDX11 LETM1 SPTAN1 TIA1 DNAJC11 GON4L LIG3 SNRNP40 PTP4A1 GPATCH8 SKIC2 GPR63 UPF1 TYW2 APRT
SERPINB10 SBF1 CCR2 CCDC169-SOHLH2 CDC25B BICD1 TFAM DPY19L2P2 C1orf216 RBM23 NKAPD1 PLGRKT HGH1 ITFG1 GFOD1 NFX1 KANK1 NFRKB PKNOX1 RUSF1 GOSR2 MON1B PTGS1 TOR1AIP1 TJAP1
FKBP1A DBT ENGASE EIF5A SPDL1 SNORD45B TBC1D4 PTCD3 PRPF6 GTF2H4 ALG6 MAP7D3 ATG4A CDC27 SLC1A4 LAMP5 ITPA NUP210 ALDH3A2 IGFLR1 ECHDC2 SLC7A5 MDH2 OSBP CDC23
PSRC1 UTP18 SZRD1 GNL3L CSTF1 SDF2L1 NMD3 HMGXB4 IVD RAD51D TMEM222 RFX5 PES1 FSCN1 SESN1 ZFC3H1 HSPA4 PCDHGC5 POLDIP2 EIF4A1 CDK9 ARHGAP4 N4BP1 ABCC10 SEC23IP
UBE2J1 PON2 TMEM168 PRR3 SOHLH2 PWP2 NELFA CEBPA SENP3 PRRC2B C2CD3 PAK2 RETREG2 MRTFA ENDOG DLGAP5 INPP1 EMC9 ZBED4 NCKAP1L ANKRA2 UTP20 WDR77 ACVR1B MEST
JMJD7 MRPS2 HERC2 MAT2A CPSF6 EXOSC5 CASP2 ATG13 TSPAN14 EZR DUSP3 ADO GID8 RAB35 HAUS5 LMNB1 PCDHGA7 LOC81691 MMUT HDAC3 ZNF516 PCDHGA10 ARFGAP1 BRCA2 LMNB2
ASXL1 CWC25 BOP1 PAXBP1 SNORD45C AARSD1 NACC2 BCL7B CDK11B MFN2 LZTFL1 PEX19 TRIM37 URB2 SRSF1 EML3 RBM14 IP6K2 NPIPB11 RBM25 DND1 BATF3 PTCH1 BTN2A1 ORAI2
PDCD11 GGCX ZNF212 HAUS7 GTF2E2 EXTL2 PCDHGA2 DEXI ITSN1 DHX30 SNX17 SLC16A10 VPS37A TOMM70 INTS14 RSAD1 KLHDC10 G3BP2 CALU MCM10 SLC4A7 YJU2 MIIP ARF5 ZDHHC4
PLK1 SLF2 SOS2 SLC37A4 TOX4 SNORA67 RREB1 SART3 AGK ATRX DGCR8 PPIP5K2 SCAND1 TAF1A EMD TMC6 CDK17 NET1 NPEPPS MSH3 DOCK10 RRP8 ACOT13 TRIM66 VPS54
TBC1D3 AURKAP1 MCAT TXLNA AAMP WDR73 SCO2 ALG9 MOSPD1 MACF1 NUDCD3 GTPBP8 NPM3 TTC4 MACIR FLI1 CNOT6 PRORP RPS6KA4 RFC5 HUS1 NR1D1 NFYC SLC19A1 ECI1
SMARCA4 ARPP19 SRD5A1 MAPKAPK2 SS18L1 GCDH CCDC85B DDX28 OR7E37P ALDH5A1 NUDT9 MIR4738 GPN2 CBX5 CALM3 CINP CBLB MED6 IVNS1ABP CSNK2A1 ANKRD12 AKAP11 ARHGEF7 PRUNE1 CRCP
THAP1 CTC-338M12.4 MSL2 SLC27A5 PIGN GRWD1 CIRBP CRTAP QRSL1 BRD3OS ST13 SRSF3 GATD3 MSTO2P CRTC3 SLC17A9 MIR943 GABPB1 PCDHGA12 NLRX1 SLC39A6 UGDH PSME4 GAPVD1 FPGT
MIA2 GGA2 ANKRD17 SCCPDH NUP214 HEMK1 GJA9-MYCBP RAB11A PCCB LANCL1 LOC100996792 CHMP1B SEMA4A MDN1 INTS15 IPO13 SNORD45A TIMM10 KDM3B API5 HYOU1 ACO1 OTUD3 APPL1 BAHCC1
SIDT2 PAM16 PJA1 KCTD9 EEF1E1 NUP98 ASPH UBE2D4 NT5DC3 ATP6V0E1 ATP5MC1 DENND4A RXYLT1 PANK2 WASF2 TADA2A PHKA2 C8orf60 EXOSC2 UBFD1 SAFB CDCA8 RASGRP2 BUB1 REXO4
COLGALT1 LMAN1 ILKAP TRIM14 DPP3 CLIC4 CENPA DPAGT1 B4GALT5 DYNC1H1 TERT FAXDC2 NIPBL RMND5A TBP RRN3P2 ARNT MLST8 DDX3X METTL1 RBM4B MTMR1 PRMT2IP ARID1A QKI
INTS1 PRDM13 PCNT NEIL3 DIDO1 CUTC PRRC2A PRKAR1A ENSA SLC7A1 FAT1 CARD8 LPIN2 PDS5B AFG2B ATF7IP2 SLC25A15 PRPSAP1 AIFM1 SP2 FAM193A NUP85 LIN7C RAB6A RRP7A
ZNF696 NUDT4B CTSD CTBP1 CLCN3 DCAF11 ZNF419 EIF2B4 ARIH2 NEK9 OCRL HPS4 PCDHGA6 MAP3K7 PIK3CG AP3B1 COPS7B TXNL4A NSFL1C PLA2G4A SCYL3 NAPA DNAJA3 AGO3 CAMK1
PLAGL2 DDX19A TUBGCP4 UVRAG RNF220 SMARCA2 RPP14 PEX13 NFYB POLQ PNO1 HOMER3 QDPR ARFGAP2 RAE1 GIGYF2 CCNB1 INVS ANKRD10 GNS TOMM34 ZNF227 ERLIN1 ZNF764 CALM1
DRG2 KDELR1 PSMD1 JADE2 FLAD1 RAB3GAP1 ACOT8 LRBA ATG12 TCF4 MPHOSPH8 KAT6A CLASP2 ARFIP1 OBI1 AK2 RBM48 KIF4A CCPG1 YLPM1 BYSL POLR1C ACOT7 EMG1 MRPL46
MGAT2 PCDHGB7 PARVB PLEKHJ1 RAB14 KRIT1 RIOX2 PSIP1 MIA3 TRA2A NOC4L UBXN4 NME6 MALT1 CBFB PDHA1 FKTN FPR1 LOC101060321 SLC35A3 LGR4 LRIG2 TRIP13 MFAP3 RNFT1
CCT8 AMIGO3 BLTP2 HGF ATAD3A MAN2A1 BORA ZBTB1 TRIM21 RECK LDB1 KPNA1 URI1 ELP5 MIR1257 DNAJC16 TMEM33 CLCN7 TMEM183BP SNORD58A CLEC11A ALDH18A1 TM2D3 TSFM APP
NFS1 EIF2AK2 WDHD1 STAT1 GTPBP4 STAU2 ANAPC5 STX3 SLC25A37 TTC13 CHTOP COQ10B ABCC5 ABRAXAS2 UBA6 PPIE NIPSNAP1 MLLT10 COMMD10 FANCF PARP6 THG1L DNAAF5 NCBP1 THADA
MRS2 TMEM259 TSR1 OXLD1 SLC75A1 PCDHGC3 ZNF134 SDF4 ARMC8 SLC25A38 NCK1 MPHOSPH9 FASTKD4 ISOC2 LAMC1 PPAT SPCS3 FOXN3 TGIF2 CPD CENPF EPS15L1 NSD2 ST6GAL1 GM2A
ZNF45 CTSS TRDC GGA3 ARL6IP4 NUDT4 U2SURP GGA1 JAK2 POLRMT DHDDS HMBS ETNK1 COPS6 STX2 ALG3 RSF1 GSAP NAA16 BRMS1 KIF1B TGOLN2 CFLAR PCDHGA11 SNORA48
AREL1 RABL3 MIPEP AAK1 OPA1 MAN2C1 POLDIP3 TNPO3 KCTD2 SENP2 RANGAP1 RRN3P1 MICU1 BMS1 CDK2 PPP2R1B ZMPSTE24 PTBP2 EMC2 RAB11FIP2 FAM20B MCRS1 SDC4 SAP130 ACOX3
MSTO1 ZMYM6 PRP4K CLP1 GALNT2 PFAS WDR5B ZMIZ2 SNAPC4 TNFRSF21 PIGF SNX27 FAM193B HNRNPH3 VCPKMT VPS13A GRSF1 BCKDHB ADD1 TP53BP1 LACTB2 AP1G1 MPRIP RPL17 LIMA1
RIOX1 SLC11A2 PALB2 CIT CORO1B DOLPP1 PRPF38B COX15 ITSN2 RPAIN ACOX1 HMGN5 LAPTM4B DDX18 TRAK2 RNGTT RAP1GDS1 SCAMP3 PPID RITA1 PCDHGA1 ERCC8 TSPAN31 RANBP2 TARS2
EIF3M KMT2B SLC25A17 KDM5B UBE3C IGHMBP2 TBC1D3P1-DHX40P1 TRMO SLC61A1 LOC100506123 CAMSAP1 PLXND1 CANT1 SRPRA TLK2 NPIPB4 PPP3R1 ELK3 SFN LARP4B CDC37L1 RBM28 COA7 HIKESHI PCDHGB2
PPP1R7 MZF1 DOP1A SYNJ2 PPP5C PRPF31 MANEA ATXN7L3B NTAQ1 OXSR1 RNF8 NAA40 ARFRP1 BRWD1 SOAT1 CSNK1A1 ZC3H14 RCC1L SND1-IT1 INTS9 MUS81 MCM4 SMC2 INTS5 PALM2AKAP2
TIMM44 C9orf40 SCAF4 CUL4A DCUN1D4 ADAT1 PABPN1 TTC31 BCL11A SPAST TPD52 HSPA1A UBE3B SCLY KCNN2 PWP1 GGT1 HNRNPDL USP48 HAL TRAF6 SNORD10 ADAM10 PFDN6 MTCL2
NFATC2IP ATP13A1 NOTCH2 PICALM FLNB RBFOX2 GSE1 RHOT2 GFPT1 EIF2B5 ZNF576 OGT DCUN1D1 USP10 IKBKG COPA MROH7-TTC4 SEPTIN6 PHF2 CDK12 MTF1 PRRC2C PCDHGA8 PCDHGB4 SENP3-EIF4A1
ZNF536 PPAN-P2RY11 ATP2C1 RPP40 NCBP3 PRKY CTSL ZNF26 E2F4 RAB21 C5orf22 PDCD4 TRAC TRRAP CHD3 UBE4B ARPC4 TMEM248 PCDHGC4 MED20 ANKRD46 SLC35H1 GLUD2 AGPS PDE3B
EXOSC4 EIF3A SRPK1 SFSWAP BMAL2 TASOR2 NCBP2 CDR2 TAF4 CLIP1 APEH TNPO1 BABAM2 STUB1 CEP68 TMCO6 YWHAE STX18 ADISSP SLC35F6 MAX GTF2H1 ZNF230 NFAT5 IKBKB
MYG1 PDCL CEP83 ZBTB24 STK17B CDC7 EIF4ENIF1 LAIR1 CRYZ DENND1A GLE1 NUDC AAR2 PSMD10 BAG5 GCLM STK38 FKBP4 NAGK OGFOD3 CREBZF HCCS USP34 SLC38A10 ZCCHC4
SLC3A2 SUMO3 PPIF DNAJB1 RERE PLSCR3 ARIH1 ATG7 ENTR1 UBE2L3 ETV5 APTX TOR1A TMX1 MRPL4 PREPL MROH7 SLC25A13 B3GNT2 PEX7 TMEM161A RCOR3 ANTKMT GSS ZNF24
CHEK2 VCP FAM32A PMM1 G3BP1 DNPH1 CHD1L SLC16A1 TAF6 MBNL1 CHUK PSME3 SKIC3 RCL1 AAAS DLAT AGA PAGR1 ANAPC15 MED27 POLR2D RFC3 MARS1 ITGA4 H3-3B
AP2B1 GLUL CLPTM1 EML4 MAPK14 PNPO SETX TBCC PSMA2 WASHC5 RABAC1 SLC35E1 CTH IDH3B PPP4C TAB2 BLMH ILF3 STRN3 ABHD18 LARP1 TSLIG3A FBXO21 CPT1B DCTN4
DCAF8 STK10 PTH2R KLHL20 NRBP1 FBXO3 PSAP HMGB3P1 OTUB1 QTRT1 MBD3 VARS1 CZIB HS2ST1 GPR107 GRK6 HDAC6 ATP6V1D LPCAT1 R3HDM4 NAGA CACNA2D3 POLR3B MCM3AP TOGARAM1
SLC29A1 HTT IMPA2 METTL3 LSG1 UMPS NUCKS1 GCSH MRFAP1L1 BCL2L2-PABPN1 TBC1D3F MKS1 TRAJ17 DLEU1 YTHDC2 DNAJB6 LRRC8B PCMTD2 ABHD14A-ACY1 GMFB PTPN9 PPP1R10 GNPDA1 RRN3 NBN
RAB22A MTMR2 STAU1 TMEM256-PLSCR3 RFWD3 LYPLA2 PTPN11 SMG8 ERLIN2 GPSM2 ATP13A3 BRCA1 PTGES3L-AARSD1 TARDBP TBC1D22A DUSP2 KLHL9 POGLUT1 UBE2G2 LOC440434 CHEK1 OS9 GGTLC2 IFT38 TRADD
USP25 METTL13 CUL4B GANAB CORO7 ASCC1 EDC4 TEX10 HGS TBC1D10B MEIS2 NPIPB5 YME1L1 EPS15 GEMIN4 ZNF518A MDC1 NASP BRF2 PUDP HDDC2 IDH3A RTL8C RAD9A SHTN1
DLEU2L BFAR IRGQ CYREN DICER1 KAT7 FECH RABGGTB ZKSCAN4 COPS8 SNX6 ISOC1 CEP55 PRRC1 MTMR9 CASD1 MTFR1 UROD USP21 RPE PMVK PFKL TIMM23 NF1 ORC5
MAP2K3 KIF15 SIVA1 DNA2 MAPK1 KAT2B NRAS TFDP1 SNORA5B FTSJ3 PCDHGB3 PRDM4 PTER UBAP2L FBXO46 BUB3 TUG1 MIR4680 LARP4 GSTM4 PRPF39 CCDC22 JMJD7-PLA2G4B CACFD1 KBTBD11
GMPPB DNAAF4-CCPG1 LOC613037 ABI1 MIS18A VPS39 CSNK1G3 FAM114A2 THRA DLEU2 TWNK ARL4A ERMP1 NRIP3 LARS2 TMEM50A CHIC2 PCDHGA5 GUF1 PCDHGB1 LPCAT3 MYCBP TTF1 EMC1 ARL1
NNT OSBPL11 OGFOD1 METTL18 ZNF3 HACD3 ATXN10 KAT2A PHB1 WBP4 GCA LOC101060389 MAGED1 ATMIN IDE PLPBP SLC35E3 POP1 BAG2 PAPOLA TSPAN3 CST7 ENOSF1 UTP25 SYNGR2
SLC35F2 TOMM22 RALGAPB RIF1 NECAP1 DGLUCY EFCAB14 TARBP2 FCHSD2 PIEZO1 RDX ZBTB14 BCS1L PPP2CA LIAS MRPS7 UBE2D2 COPS7A PPFIA1 CTDSP2 MAP4K5 ARFGEF1 ZNF180 TAF1C NCAPH
PNN ATP6V1C1 RNF40 GOLPH3L ATAD2B DCAF10 LPAR2 CHKB-CPT1B SCD SNIP1 MFNG PJA2 ZNF236 NDC1 PRRG1 PEX11B TFCP2 PREB EXOG QSOX1 NUP155 ATG101 RABIF MTF2 SLC5A6
TMEM50B CDK11A MIR1306 DLST DDX23 ABCF2 RPS6KC1 CDKN3 KIFAP3 AKTIP DHX35 MPDU1 NDUFS7 STOM C2orf42 GRK3 URB1 MBD4 GLS THOC6 DLG1 RNASEH2B NCOR1 VCAN DEPDC1
P2RY2 PAFAH1B1

Up in HL60 cells (1195):
AASS ABAT ABCA4 ABCB1 ABCB11 ABCB4 ABCC6 ABCD1P2 ABHD6 ABHD8 ACOT1 ACOT2 ACOX1 ACTL6B ACTN2 ACVRL1 ADAM12 ADAM2 ADAM22 ADAM28 ADAM3A ADAM5 ADAM8 ADAMTS8 ADAMTSL2
ADARB2 ADCY8 ADD3-AS1 ADGB ADIRF ADRA1A ADRA1D ADRB1 AFAP1 AFDN AFF2 AFF3 AGBL3 AGXT AHNAK2 AIM2 AKAP5 AKR1C3 ALB ALDH6A1 ALDH7A1 ALDOAP2 ALDOB ALOX5 ALPI
ALPP AMBN ANG ANGPT2 ANGPT4 ANGPTL8 ANK2 ANK3 ANKRD40CL ANKRD53 ANKRD6 ANKRD7 ANKS1B ANP32D ANXA2P1 AOC1 APBB2 APC APOA2 APOA4 APOB APOBEC3B APOBEC3F APOBEC3G APOC2
APOC3 APOC4 APOC4-APOC2 APOD APOH APPBP2 AQP4 ARG1 ARHGAP28 ARHGEF10 ARHGEF9 ARMC9 ARTN ASAH1 ASB4 ASCL1 ASGR1 ASPH ASTN2 ATF6B ATP1A2 ATP1B4 ATP2B2 ATP2B3 ATP2C2
ATP6AP2 ATP8A1 ATRNL1 ATXN2L ATXN3 ATXN3L ATXN7L1 AZGP1 AZGP1P1 B3GALT2 BAALC BAIAP2 BBLN BBOX1 BCAR3 BCL2L1 BDNF BEND5 BFSP1 BFSP2 BLK BMP6 BMP7 BMP8A BMPR1B
BMPR2 BPY2 BRAP BRD7P3 BRDT BRINP1 BTF3P11 BTN3A3 BTNL2 BTNL8 C5AR1 CA4 CABP1 CACNA1S CALCB CALD1 CALML3 CALY CAMK2A CAMK2B CASP5 CASS4 CATSPERZ CAV2 CAVIN2
CAVIN3 CBX4 CC2D1A CCAR2 CCDC198 CCDC28B CCDC40 CCDC70 CCDC92 CCHCR1 CCKAR CCL14 CCL15 CCL15-CCL14 CCL21 CD24 CD28 CD40 CD6 CD68 CD79B CDH6 CDK10 CDKL2 CDKN1C
CDON CEACAM1 CEACAM7 CELA2A CELA2B CEP290 CFAP43 CFB CFH CFHR1 CFHR5 CFTR CHGA CHIT1 CHRM4 CHRM5 CHRNA1 CLCA2 CLCA4 CLCN1 CLCNKA CLCNKB CLDN1 CLDN14 CLDN3
CLEC10A CLIC1P1 CLMN CLU CMC4 CNGB1 CNKSR1 CNN3 COBLL1 COL11A1 COL13A1 COL2A1 COL3A1 COL4A3 COL6A1 COL9A3 COMP COPG2IT1 CP CPB1 CPM CPN1 CPN2 CPVL CREBBP
CREM CRH CRYBA1 CSF1 CSF2 CSGALNACT1 CSH1 CSH2 CSHL1 CSN3 CST1 CST2 CST6 CTNNA1P1 CTSW CWH43 CX3CR1 CXCL14 CXCR5 CYAT1 CYFIP2 CYLC2 CYP2A7P1 CYP2U1 CYP39A1
CYP3A43 CYP3A5 CYP7B1 CYSLTR1 DAPK1 DAPK2 DCAKD DCBLD2 DCLK2 DDC DDX6 DENND5B DIP2C DIPK1A DKK3 DKKL1 DLGAP1 DLX4 DLX6 DMP1 DNAH3 DNAH6 DNAI2 DNAJB5 DNAJC6
DNPH1 DOCK10 DOHH DOK4 DRC3 DRC8 DRD3 DSPP DUX1 DUX3 DUX4 DUX4L2 DUX4L3 DUX4L4 DUX4L5 DUX4L6 DUX4L7 DUX4L8 DUX5 DYRK1A E2F2 EBF2 EDA EFEMP1 EGLN3
EHD1 EIF1AY ELL2 ELL2P3 ELOA2 EMILIN1 EMX1 ENPEP ENTPD5 ENTREP2 EPAS1 EPB41 EPB41L4A EPCIP EPHA3 EPHA7 EPHB1 EPHB2 EPHB6 EPHX2 EPO EPS15P1 ERG28 ERV9-1 ERVK3-2
ESR1 EVI5 F10 F2RL2 F7 FABP1 FABP7 FAM149A FAM153A FAM153B FARP1 FAXDC2 FBXO24 FCAR FCN2 FERMT2 FEZF2 FGD1 FGF20 FGF7 FGF8 FGFR2 FKBP15 FLJ21369 FLRT3
FLT3LG FLT4 FOLR1 FOXD3 FOXO1 FPR1 FRMD4B FRMPD1 FRS3 FYB1 FZR1 GAB1 GABBR2 GABRA3 GAD2 GAGE1 GAGE12C GAGE12D GAGE12E GAGE12F GAGE12G GAGE12H GAGE12I GAGE12J GAGE2A
GAGE2B GAGE2C GAGE2D GAGE2E GAGE3 GAGE4 GAGE5 GAGE6 GAGE7 GAGE8 GALNT2 GAP43 GAPDHS GAS1 GASK1B GBP1 GBP2 GBX2 GC GH1 GH2 GJA5 GJA8 GJB3 GLP1R
GLRA2 GLT8D2 GNAL GNAS GNGT1 GNRH1 GP1BB GPC4 GPR161 GPR37 GPR37L1 GPR39 GPR88 GPX7 GRAP2 GREM1 GRIA1 GRIA3 GRID2 GRIP1 GRK4 GRM2 GRM4 GRM8 GSC2
GUCA2A GUSBP15 GUSBP3 GUSBP9 GYPA GZMK H1-5 H2AJ H2BC10 H2BC11 H2BC14 H2BC3 H2BC4 H2BC6 H2BC7 H2BC8 H3C1 H3C10 H3C11 H3C12 H3C2 H3C3 H3C4 H3C6 H3C7
H3C8 H4C1 H4C11 H4C12 H4C13 H4C14 H4C15 H4C16 H4C2 H4C3 H4C4 H4C5 H4C6 H4C8 H4C9 HAB1 HAMP HAPLN1 HBA1 HBA2 HBBP1 HCG4 HCG9 HCN2 HDLBP
HEMK1 HES2 HEXA-AS1 HGFAC HIC1 HIPK2 HLA-DPA1 HLA-DRA HLA-DRB4 HMGB1P17 HMGN2P9 HNF4A HNMT HOXA4 HOXA6 HOXA7 HOXB13 HOXB8 HOXB9 HOXC8 HOXD10 HOXD12 HOXD13 HPD HPR
HSPB6 HTR4 HTR7 ICA1 ID1 IDS IDUA IFIH1 IFNA1 IFNA8 IFT140 IFT22 IFT74 IGF2 IGFBP1 IGFBP7 IGH IGHA1 IGHA2 IGHG1 IGHG2 IGHG3 IGHM IGHV3-73 IGHV4-31
IGK IGKC IGLC1 IGLV1-44 IGLV4-60 IL12B IL15 IL16 IL17B IL18R1 IL1R2 IL1RAP IL1RAPL2 IL1RN IL2 IL3 IL32 IL36RN IL4 IL5 IL7 IMPG1 INVS ITGA1 ITGA2B
ITGA3 ITGA6 ITGB3 ITGB4 ITGB6 ITGB8 JAG1 JAKMIP2 JCHAIN JPH3 JUP KANSL1L KANSL3 KCNB2 KCND3 KCNE1 KCNH6 KCNJ1 KCNJ13 KCNJ9 KCNK13 KCNK3 KCNMA1 KCNN3 KCNQ1
KCNQ1OT1 KCNQ4 KHDRBS2 KIAA0509 KIAA1661 KIF1A KIR2DL1 KIR2DL2 KIR2DL3 KIR2DL4 KIR2DL5A KIR2DL5B KIR2DS1 KIR2DS2 KIR2DS3 KIR2DS4 KIR3DL1 KIR3DL2 KIR3DL3 KIR3DS1 KISS1 KLF4 KLF5 KLHL11 KLHL22
KLK2 KLRD1 KMT2D KRT14 KRT17 KRT18P38 KRT20 KRT23 KRT8P11 KRT8P12 KRT8P17 KRTAP1-1 KSR1 KYNU L3MBTL1 LAMA2 LAMA3 LAMA4 LAMB1 LAMB4 LAMC2 LCE2B LCN1 LDLR LDOC1
LEP LGALS2 LHX2 LILRA4 LILRB2 LILRB5 LILRP2 LIMD1 LIME1 LINC00260 LINC00328 LINC00588 LINC01963 LLPH LMF1 LOC100294145 LOC100505498 LOC100506403 LOC100507387 LOC100507630 LOC100996724 LOC100996761 LOC101060181 LOC1720 LOC220077
LOC441666 LOC57399 LOC642533 LOC643733 LOC653513 LOC654342 LOC727983 LOC730101 LOXL1 LPAL2 LRIT1 LRP6 LRRC2 LRRC23 LRRC37A4P LRRC8E LRRN2 LRTM1 LTBP4 LY6D LZTS1 MAB21L1 MAF MAGED4 MAGED4B
MAGI2 MAOA MAP1A MAP2K7 MAP3K13 MAP3K6 MAP9 MAPK11 MAPK4 MAPRE3 MARCKS MASP1 MATN2 MBNL1 MDFI MDM2 MECOM MEG3 MEGF9 MELTF MEOX2 MEP1B MERTK MET MFAP5
MIR1257 MIR622 MLLT10P1 MMP16 MOG MORC1 MRE11 MRPS11P1 MRPS18C MSMB MT1G MTCP1 MTHFR MTMR1 MTMR3 MTRF1L MUC16 MUC5AC MUC5B MUSK MXD1 MYBL1 MYH1 MYH11 MYH13
MYH3 MYH4 MYH6 MYH7 MYH8 MYL10 MYL5 MYL7 MYL9 MYLK MYO1A MYO6 MYO7A MYO7B MYRF MYT1L NACA2 NAT8 NAT8B NAV3 NCALD NCR1 NECTIN1 NEFL NEFM
NEUROG1 NF2 NFIB NHERF2 NHLH2 NLGN1 NME8 NMUR1 NNMT NOL3 NOX4 NPAS1 NR5A1 NR5A2 NRAP NRG1 NRG2 NRP1 NRTN NRXN2 NRXN3 NTF3 NUP62CL NUPR1 OAS1
OCLN OLIG2 ONECUT1 ONECUT2 OPRL1 OPRPN OR2H2 OSBP2 OSBPL10 OSGIN2 OTUD7B P2RX6 P2RY14 PABPC1P1 PADI4 PAK1 PALMD PARD6B PAX3 PAX8 PBOV1 PBRM1 PBX2 PCDHA5 PCDHA9
PCDHB17P PCDHGA3 PCK1 PCNX2 PCYT1B PDAP1 PDCD4-AS1 PDE10A PDE12 PDE1A PDE3A PDE4B PDE4DIP PDE6C PDE7B PDE9A PDLIM3 PDPN PELO PEX3 PHF24 PHF7 PI3 PIERCE1 PIR
PITX3 PKD2L2 PKIG PKP2 PKP3 PLA2G5 PLAAT2 PLAC4 PLBD1 PLCB1 PLCE1 PLCH1 PLN PLXNC1 PMS2P4 POLR2A POLR3G POM121L10P POM121L1P POM121L4P POM121L8P POM121L9P POU3F3 POU6F1 POU6F2
PP14571 PPEF1 PPFIBP1 PPIAL4A PPIAL4C PPIAL4G PPIC PPP1R1A PPP1R2C PPP1R3A PPP3CC PRB1 PRB3 PRB4 PRDM14 PRDM2 PRH1 PRH1-PRR4 PRH2 PRKAR1AP1 PRLR PRMT2 PRO2964 PRR16 PRSS2
PRSS3 PSD4 PSG9 PSMD5 PTGDR PTGER3 PTHLH PTN PTPN12 PTPRB PTPRJ PVR PYY RAB27B RAB30 RAB3B RAB7A RALGAPA1 RALGPS1 RAP2A RAP2B RARA RARB RARRES1 RASA3
RASGRF1 RASSF8 RASSF9 RBBP4P4 RBFOX2 RBM12B-AS1 RBMY2TP RBP3 RBPMS RCN3 RDX RECQL5 REG1A RERGL RFPL1S RFPL3S RGS17 RGS5 RGS6 RGS9 RHEB RHO RIN1 RNASE1 RNF128
RNF6 ROR1 RPL21 RPL21P28 RPL23AP22 RPL3L RPLP2P1 RPS3A RPS6 RPS6KA6 RRAS2 RREB1 RS1 RTP4 RUFY3 RUNX1 S100A7 S1PR1 SAGE1 SCEL SCG3 SCGB2A1 SCN2A SCN2B SCN7A
SCNN1A SCT SEC24A SEMA3D SEMA3F SEMA6A SEPT5-GP1BB SEPTIN10 SEPTIN5 SERINC2 SERPINA10 SETD2 SEZ6L SFI1 SFRP1 SFTPA2 SGCA SGCD SH2D1A SH2D3A SIGLEC8 SIM2 SIRT4 SIX1 SKIL
SLC11A1 SLC12A8 SLC13A4 SLC14A1 SLC16A2 SLC16A6 SLC19A4P SLC22A7 SLC22A8 SLC28A2 SLC2A4RG SLC35E3 SLC4A7 SLC5A12 SLC6A1 SLC6A2 SLC7A8 SMA4 SMARCA1 SMARCE1P2 SMC1A SMG7-AS1 SMOX SMR3A SMR3B
SNAPC5 SNED1 SNORA11D SNORA27 SNORA67 SNORD102 SNORD73A SOCS2 SOX14 SOX2 SOX5 SOX5P1 SP100 SP140 SP3P SPACA9 SPAG8 SPANXB1 SPANXC SPANXD SPATA1 SPATA2L SPATA31A1 SPATA31A3 SPATA31A5
SPATA31A6 SPATA31A7 SPATA31C2 SPON1 SPRR1A SPRR2B SPSB1 SPTBN5 SRPX SRY SSTR2 SSX1 SSX2 SSX2B SSX4 SSX4B ST14 ST6GAL1 ST8SIA3 STAT4 STEAP1B STK3 SULF1 SULT1B1 SULT1C2
SUMO1P2 SUPT20H SUSD5 SVEP1 SYNPO2L SYT1 SYT5 SZT2 TACR1 TAF4 TAT TBX1 TBX10 TBX5 TCF3 TCF4 TCF7L2 TCIM TCL1A TEAD4 TEF TEKT2 TESPA1 TF TFAP2B
TFAP2C TFPI TGFB2 TGM4 THPO TIGD6 TIMM17A TIMM8A TJP3 TLE6 TLL1 TLL2 TLX2 TLX3 TM4SF1 TMEM144 TMEM74B TMPRSS4 TMX4 TNFRSF11B TNNT2 TNP1 TOP6BL TP53TG1 TPD52L1
TPM1 TPM2 TPO TPPP3 TRAF3IP2 TRAT1 TRAV13-1 TRBV16 TRBV21-1 TRBV5-2 TRIM15 TRIM2 TRIM29 TRIM62 TRO TRPC4 TRPC7 TRPM1 TRPM3 TSBP1 TSGA10 TSHR TSHZ2 TSKS TSPAN12
TSPAN2 TSPAN8 TSPY1 TSPY10 TSPY3 TSPY4 TSPY8 TSR3 TSSK2 TTC12 TTC22 TTLL1 TTTY14 TUSC3 UBE2D1 UBE2V2P3 UCP3 UGT1A8 UGT1A9 UGT2B17 UPB1 USP27X VAV2 VCAN VCL
VGLL1 VIL1 VPS45 VSNL1 VSX1 VWF WASL WIZ WNT3 WNT7B XAGE1B XYLB YME1L1 ZBTB17 ZC2HC1A ZC3H15 ZFP2 ZGPAT ZHX3 ZMYND10 ZNF155 ZNF165 ZNF221 ZNF254 ZNF257
ZNF334 ZNF385D ZNF407 ZNF44 ZNF440 ZNF442 ZNF460 ZNF549 ZNF550 ZNF556 ZNF688 ZNF711 ZNF717 ZNF749 ZNF780B ZNF80 ZNF81 ZNF93 ZNRF4 ZSCAN12

Down in MCF7 cells (1):
IFRD1

Up in MCF7 cells (4):
CCNG2, GABARAPL1, GABARAPL3, KLHL24

Down in PC3 cells (25):
CCSER2, CHTOP, CREBZF, CSTF2T, DDX19A, DPYSL3, HDAC4, LIMD1, MAT2A, MET, MEX3D, NADK, NDRG3, PFKL, PRP4K, PRPF39, PRR3, RRN3P1, SLC29A1, SMAD4, SMARCD2, THBS1, TRRAP, WDR48, XPO7

Up in PC3 cells (5):
- H1-3 (H1.3 linker histone, cluster member)
- LINC00273 (long independently transcribed non-coding RNA 273)
- MAP4 (microtubule associated protein 4)
- MET (MET proto-oncogene, receptor tyrosine kinase)
- WNK1 (WNK lysine deficient protein kinase 1)
